Organism: Rattus norvegicus
Source: Enrichr library DrugMatrix
Set type: genes differentially expressed in rat or human cells and tissues after a compound
Resource: https://ntp.niehs.nih.gov/drugmatrix/

Up-regulated or higher (300):
Pc, Atp6v0e2, Cfap20, Tmem252, Eif4e, Ahcy, Mtarc2, Snrpb, Acadvl, Gucy1b2, Gbe1, Clta, Card19, Sctr, Ranbp9, Dusp11, Tgoln2, Sarnp, Nop10, Prelid1, C5h1orf210, Auh, Mgp, Psma5, Gabarap,
Acadm, Cryz, Rpl32, Eif2s1, Sult1c2a, Mfn2, Rnls, Mpdu1, Rps20, Churc1, Atp1b1, Defb1, Mtss1, Hrg, UGT1A6, Dennd4c, Mrps35, G3bp2, Retsat, Gpx3, Lypla1, Kdelr2, Tmem11, Nubp1, Selenow,
Txnip, Nlrp6, Glod5, Ubl3, Anxa1, Cltc, Chd1l, Ndufb7, Ndufs6, Hmbs, Mmp14, Rab5if, Btf3l4, Ggh, Gclm, Ndufs2, Btf3, Apoo, Fhl1, Rreb1, Chpt1, Rsrc2, Hnrnpm, Fabp1, Tm9sf2,
Ybx3, Ppa1, Rsl1d1, Stt3b, Umod, G0s2, Hypk, Pmpca, Timm10b, Gclc, Rps17, Nfe2l2, Etnk1, Pfdn2, Plaat3, Rbm3, Tfam, Pebp1, LOC494529, Ankrd13c, Rpsa, LOC302085, Hdac6, Rab5a, Glrx3,
Atg12, RGD1565157, Serpina3c, Ccdc126, Emc3, Emb, Psma3l, Fbxo9, S100g, Nptn, Nifk, Dnaja2, Bbs2, Tmem150a, S100a10, Pdcd6ip, Aldh6a1, Rpl13a, Uqcrh, Gc, Timm10, Lage3, Id2, Stmn1, Aadat,
Ciao2a, Ndfip1, Tomm20, Rpl35a, Yrdc, Brox, Stard10, Commd5, Nme2, Tacr1, Atp1a3, Ythdf3, Calml4, Lamb1, Wdr11, Tbca, Mrpl32, Crb3, Arl6ip5, Rps8, Nudt7, Psma2, Ncbp1, Ywhae, Hao2,
Gpc4, Msrb1, Lmbrd1, Mtx2, Bdh2, Atp6v0b, Psma6, Atp5f1a, Hdip1, Anpep, Rps7-ps20, Cdh1, Vegfa, Zc3h15-ps3, Selenof, Farsb, Ibsp, Hmga2, Med21, Sult1a1, Ran, Zfp36l2, Fkbp5, Acsl4, Sdhd,
Mmp11, Rmdn1, Pfdn5, Pgcka1, Gsta3, Cept1, Ndufv2, Eif3h, Ppp1cb, Pck1, LOC690109, As3mt, Slco1a1, Cdc50a, Ephx2, Rps3a, Arl1, Pnp, Rnpc3, Tprkb, Chordc1, Rpl39, Fth1, Nlgn2, Mpc1,
Lactb2, Psmb4, Atp5mf, Luc7l2, Ltap1, Rtcb, Sorbs1, Grpel1, Cct2, Tmed7, Nat8f3, Acaa2, Lrrc42, Selenoh, Eif4a1, Polr2f, Hadhb, Cdo1, Mrpl53, Itpa, Hspe1, Commd6, Ezr, Zfp638, Erlin1,
Hspa8, Glul, Spp1, Gnpnat1, Ugp2, Smim26, Txn1, Hibch, Smndc1, Washc3, Hsd17b10, Ciao2b, Ankrd37, Tmem208, Brk1, Sub1, Lyplal1, Comt, Homer2, Zfand6, Mrps7, Bkgd, Chdh, Rbp1, Amfr,
Uba3, Rida, Cox7b, Lyz2, Pecr, Rps5, Hmgb1, Slc15a1, Manf, Pts, Inmt, Rpl6, Pdcd2, Irak2, Dph3, Apoc1, Mgst1, Rnf128, Sar1b, Tceal8, Rbis, Gchfr, Popdc2, Mrpl41, Cnot10,
Mdh2, Cib1, Ubac2, Nptxr, Mrpl15, Uba2, Adora3, Mgat3, Pbld1, Babam2, Cmbl, Arf4, Gstp1, Trpm7, Mrps28, Zfp746, Cnn3, Pdcd6, Krcc1, Slc9a3, Snx5, Fbxo22, Hif1a, Enpep, Inhbe

Down-regulated or lower (300):
Abhd14b, Abhd17c, Abhd8, Acaa1b, Acsm2, Acss2, Acta2, Acy1, Acyp1, Adi1, Agxt2, Ak3, Akr1a1, Akr1b1, Akr7a3, Alas2, Anapc5, Anp32a, Anxa5, Ap2m1, Apcs, Apoe, Arhgdib, Asic3, Aspa,
Atp5f1d, Atp5mc1, Atp5mc2, Atp5mc3, Atp6ap2, Atp6v1a, Atp6v1c1, Atrnl1, Axin1, Bckdk, Bet1, Bex3, Bri3, Bsg, Btg2, C13h1orf115, C1qbp, Ca2, Calb1, Canx, Cavin3, Cbx6, Ccdc47, Cd63, Cd74,
Cdc42, Cela1, Cfl1, Cisd3, Clcnka, Clic2, Cltrn, Cnpy3, Coa5, Col4a1, Col4a5, Copb2, Cops9, Copz1, Cox14, Cox5a, Crtap, Cryab, Crym, Ctbp1, Ctdsp1, Cth, Cuta, Cx3cl1, Cxcl12,
Cxxc5, Cycs, Cyp2e1, Dao, Dcn, Dcxr, Ddit4l, Ddx24, Depp1, Dhrs1, Dnpep, Dpp7, Dram2, Dsp, Eci3, Eef2, Eif2s2, Eif4g2, Eif5, Epb41l5, Epcam, Ephx1, Esd, Espn, Ethe1,
Fads1, Fbln5, Fbxl5, Fbxw11, Fbxw5, Fhl2, Fmo1, Folr1, Fos, Fxyd2, G6pc1, Gadd45a, Galnt11, Gars1, Gatm, Ghdc, Gk, Glmp, Glyatl2, Gpha2, Grhpr, Gsta2, Gstt3, H1f0, Haao,
Hand1, Hbs1l, Hcfc1r1, Hk1, Hmgn1, Iah1, Idh3g, Igfbp5, Ip6k1, Isyna1, Jtb, Katnbl1, Kcna2, Kgd4, Khk, Lamp1, Lamp2, Ldhb, Lhpp, Lias, LOC100910973, Lrp2, Lrpap1, Ltbp4, Maf,
Maf1, Manba, Marcks, Mbd3, Mesd, Micos10, Mif, Mpnd, Mpst, Mrfap1, Mrpl52, Mrps12, Mrps24, Mrps5, Myh9, Napa, Ndrg1, Ndufa5, Ndufb10, Ndufb8, Ndufs7, Nedd4, Nek9, Nherf1, Nit1,
Npm1, Nrep, Nudt16l1, Odc1, Osgin1, Oxa1l, P4hb, Pabir1, Palm2akap2, Pccb, Pdia3, Pdzk1ip1, Pgap6, Pgk1, Phf2, Pkig, Pklr, Plac8, Plau, Plpp3, Pnrc1, Ppp2r1b, Prdx1, Prlr, Prodh2,
Prph, Psma1, Psma4, Psmb7, Psmd4, Psmg1, Psph, PTHR1, Pttg1ip, Pyroxd2, R3hcc1, Rab17, Rab29, Rack1, Rbm8a, Rbpms2, RGD1561181, Rhcg, Rnf5, Rpl10, Rpl10a, Rpl12, Rpl23, Rps11, Rps15,
Rps19, Rps6, Rrp7a, RT1-Da, Rtl8a, S100a1, S100a4, Sdcbp, Sdhb, Selenbp1, Septin4, Serp1, Sert1, Sf3b2, Sgta, Shmt2, Skap2, Slc17a5, Slc22a12, Slc25a10, Slc25a3, Slc27a2, Slc37a4, Slc3a1, Slc4a4,
Slc6a18, Slc6a8, Smad5, Smpd1, Snx3, Sod1, Sparc, Spp2, Sptbn1, Srrm2, Srsf5, Sumo3, Swi5, Sypl1, Tagln, Taldo1, Tardbp, Tcea3, Tceal9, Tff3, Tgm2, Thada, Thnsl2, Tln1, Tln2,
Tmbim6, Tmem147, Tmem176a, Tmem256, Tnpo3, Tns1, Tor1b, Tpm4, Tpt1, Trappc1, Trim28, Tsc22d1, Tsen34, Tspan3, Tst, Tubb4b, Tyrobp, Uap1l1, Ubl4a, Urod, Use1, Wbp2, Wdr83os, Xylb, Zfp36

Set: Catechol-195 mg/kg in Saline-Rat-Kidney-3d
